Organism: Homo sapiens
Source: Harmonizome dataset Carcinogenome Chemical Perturbation Carcinogenicity Signatures
Set type: small molecule perturbation
Association: gene-small molecule perturbation associations by differential expression of gene following small molecule perturbation
Measurement: gene expression by L1000 assay

Increased expression (30):
WFS1, MYLK, MEF2C, KLHL21, AGR2, FOS, ACAA1, SGCB, WIF1, MYH11, DENND2D, OXSR1, BTK, SLC17A9, UBIAD1, PECR, MAPK9, MAN2B2, GPC3, GET1, BZW2, UGDH, PKIG, INSIG1, SOD3,
ACBD3, PEG3, IKBKE, TMED5, CDCA3

Decreased expression (28):
- SCYL3 (SCY1 like pseudokinase 3)
- PCNA (proliferating cell nuclear antigen)
- PUF60 (poly(U) binding splicing factor 60)
- GRWD1 (glutamate rich WD repeat containing 1)
- BASP1 (brain abundant membrane attached signal protein 1)
- STXBP2 (syntaxin binding protein 2)
- HOXA5 (homeobox A5)
- PSIP1 (PC4 and SRSF1 interacting protein 1)
- DYNC2H1 (dynein cytoplasmic 2 heavy chain 1)
- ANXA2 (annexin A2)
- PLCB4 (phospholipase C beta 4)
- ARAF (A-Raf proto-oncogene, serine/threonine kinase)
- DHRS9 (dehydrogenase/reductase 9)
- SMPD3 (sphingomyelin phosphodiesterase 3)
- PANK2 (pantothenate kinase 2)
- ACE2 (angiotensin converting enzyme 2)
- PRCP (prolylcarboxypeptidase)
- RPS5 (ribosomal protein S5)
- SLC15A2 (solute carrier family 15 member 2)
- CRNKL1 (crooked neck pre-mRNA splicing factor 1)
- BIN3 (bridging integrator 3)
- NOP53 (NOP53 ribosome biogenesis factor)
- METTL18 (methyltransferase 18, RPL3 N3(tau)-histidine)
- UBOX5 (U-box domain containing 5)
- CBR3 (carbonyl reductase 3)
- ZNF133 (zinc finger protein 133)
- ALDH7A1 (aldehyde dehydrogenase 7 family member A1)
- ZNF329 (zinc finger protein 329)

Set: CRCGN015_MCF10A.TP53.M_24H:P08
4-aminodiphenyl 33.36 um perturbation at 24 h in MCF10A.TP53.M (Carcinogenome)
